Screen: Cell-essential genes in Capan-1
Species: Homo sapiens
Database: BioGRID ORCS
Description: Genes with a Scaled Bayesian Factor (BF) greater than 0 were identified as fitness genes (hits) for this cell line in this CRISPR screen. The modified BAGEL analysis computed gene-level BFs by the sgRNAs by averaging them instead of summing them. A 5% FDR threshold was used.
Cells: Capan-1 (Pancreatic Ductal Adenocarcinoma Cell Line)
Setup: Timecourse, 14 Days
Phenotype: cell proliferation
Library: Human CRISPR Library v.1.1 (CRISPRn, knockout, Cas9)
Format: Pool, negative selection
Genes scored: 17995
Analysis: BAGEL
Hit criterion: Score.1 (Bayes Factor) > 0.0
Study: Behan FM (2019), PMID 30971826

Hits (1564):
SKAP2, RGPD6, SS18L2, CIAO3, FAM86B1, YARS1, RPL26, PRELID1, RPS7, PSMA7, MFAP1, DONSON, RPL3, ESPL1, IPO11, RUVBL2, NAA50, CHMP2A, RPS19, SRSF2, DDX56, INTS11, CENPM, NEDD1, WEE1,
HAUS4, ATP6V1B2, RPF2, NPLOC4, SRP19, PHB2, MED6, RPL17, NCBP2, RPL23, IARS1, RACK1, SNRNP35, RPS12, PHB1, RPS11, NCBP1, CDC16, VPS28, MAK16, VCP, ANAPC10, RBMX, PSMA5, SF1,
TUBG1, ATP6V1A, UPF2, MAT2A, RTF2, RPL27A, PSMA3, PRPF38A, PPP2CA, POLR2K, POLR2A, PHF5A, PELO, PCNA, NPIPA5, SNU13, MAD2L1, LSM3, KIF23, KIF11, HSPA9, HMGCS1, H2BC9, GTPBP4, EIF4A3,
EIF1AX, DTYMK, DTL, DHFR, DHDDS, CDC7, CDC27, BCL2L2-PABPN1, AURKB, ATP6V0D1, ATP6V0C, ABCE1, VPS25, UBL5, UBE2I, TUBA1B, TSG101, TOP2A, SRSF3, SRP54, SPC24, SNRPG, SNRPF, SNRPE, SNRPD3,
SNRPD1, SNRPA1, SMU1, SKP1, SF3B5, RRM1, RPS8, RPS4X, RPS28, RPS23, RPS15, RPS14, RPL8, RPL5, RPL37A, RPL34, RPL32, RPL30, RPL21, RPL15, RPAP1, RPA3, RPA1, RAN, PUF60,
PSMB3, PSMA6, POLD1, WDR77, PSMD11, PPWD1, ARL2, PSMB1, BIRC5, LCE1E, GYPE, POLR2F, UFD1, HAUS1, PSMA2, NSF, NEDD8, THOC2, BANF1, GINS1, RPL31, PSMC3, DARS1, EEF2, SRSF1,
RINT1, PWP2, PSMD6, SF3B6, COPB2, RPS21, FAU, GAK, HNRNPK, MCM2, DBR1, POLR2G, SOD1, SLU7, CPSF3, ALYREF, RPS15A, PRPF8, SPC25, CPSF2, ATP2A2, CCT3, GSPT1, TUBGCP4, CDK1,
NUS1, CKAP5, EIF2B2, PLK1, LSM2, CDC23, TSR2, GPN2, EIF3F, RACGAP1, BRF2, RIOK1, SF3B3, CTCF, POLR2D, CDK9, ADSL, PKMYT1, XPO1, HINFP, SARS1, UBA52, CCNK, RPL13, PAFAH1B1,
PSMC4, ARIH1, ISCU, SNRPD2, PRPF4, NUP85, RPL19, RANGAP1, CTDP1, TICRR, NARS1, CSE1L, IGBP1, TYMS, MAD2L2, EIF4A1, OGT, RPL36, NSA2, SNRNP25, HAUS3, GINS4, PSMB4, PHAX, EIF3D,
RPS20, SMC5, SMC6, SBDS, ERH, DNM2, PRMT1, PLK4, KIN, SEC13, POLR2B, TRAPPC8, NOP16, CARS1, RPS16, KAT8, POLR2C, PPAN, SNRNP200, NUP93, RPS3, LTO1, LSM7, SACM1L, RBX1,
RRN3, SCAP, EXOSC9, RPL12, USP39, PCID2, PRPF31, CENPK, H2BC3, RHEB, HAUS7, ZRSR2, RAD17, U2AF1, CENPE, ELOB, FBXW11, RPL7, POLR3A, TRAPPC3, GTF2E2, ACTR10, CRNKL1, CCND1, POLR2E,
VARS1, NUF2, LAS1L, INTS9, NRF1, PCBP1, RPL18A, XAB2, MTBP, SPDL1, ACTL6A, CCNA2, NAPA, CLP1, NUTF2, PDCD11, SF3B4, PRIM1, NUDT21, ECD, RPL27, RRS1, DYNLRB1, RCC1, CCT8,
ANAPC5, RPL7L1, SF3A3, GTF2B, POLR1F, EIF3I, CHEK1, LARS1, TTC1, ELOC, NCAPH2, RPSA, UBTF, RPL11, MED20, H2BC7, SAP30BP, DDX6, RPLP1, DIMT1, GINS2, SEC61A1, POLR2L, ATP6V1H, PSMD12,
ANKLE2, EFTUD2, RPL13A, AQR, METTL16, RFC5, MCM7, YRDC, BUB3, RPS27A, EIF3G, CHMP6, TONSL, PDRG1, KRAS, POLR2H, TSR1, COPS5, PAM16, MARS1, SPOUT1, ATR, RPS24, RPL35, RPA2,
MCM6, TOPBP1, DDX49, LSM4, DHX37, EIF2B5, FECH, EIF2B4, YKT6, RPL10A, NUP88, PRMT5, DHX9, CDC26, HSPE1, HNRNPL, CENPC, DDX47, COPB1, CDC37, PREB, CDC45, RIOK2, NSMCE4A, GMPS,
PSMB2, DAD1, DCTN6, CDC123, TANGO6, NOP14, SEH1L, LSM5, NUP50, KANSL2, CFAP298, USP5, CNOT3, NKAP, SNRNP27, DDX54, HEATR1, RPL23A, MCM5, DUT, ZNHIT2, CHMP4B, EIF3B, UBA1, TUBGCP2,
GPKOW, RPS6, MDN1, TNPO3, CHAF1B, MED11, NIFK, PDCD7, SNRPB2, RPL14, NAT10, DHX15, MCM3AP, SRBD1, SDE2, SMC4, SART3, PLRG1, NSMCE2, GPN1, SBNO1, ACO2, WDR33, HAUS5, BRD4,
PSMA4, TXNL4B, RSL24D1, HCFC1, ATP6V1C1, SRFBP1, NOP56, PSMD2, XRCC6, BYSL, SRSF7, PSMC5, RPL7A, GTF2F2, RPS13, YBX1, DKC1, NUCLEOLIN, GMNN, TBCD, PDPK1, CDC5L, POLR3F, THOC5, NUBP1,
NOP58, DDX20, WDR43, PABPN1, PSMB6, DDX21, RNF4, RRM2, SCD, ANAPC1, EIF3A, PPP1R12A, ISG20L2, CAPZB, PSMG4, KARS1, MCPH1, GNL3L, EIF2S3, FBXO5, PPIAL4G, LUC7L3, EXOSC3, SMC1A, DYNC1I2,
NUP160, TRMT112, UBE2M, BUD31, AP2M1, INTS6, NUP155, POMP, H3C14, GFPT1, RPL18, CDC20, UBA6, PRELID3B, ACVR2A, LYRM4, PSMD13, THOC3, RAE1, GRPEL1, MED21, RPS9, UROD, NCAPG, NPM1,
ABCB7, ATP6V1E1, UPF1, PSMD14, EIF3E, TXNL4A, PSMD3, TIMM13, PRPF40A, YJU2, SF3A2, TPX2, SNF8, AK6, CDT1, RRP7A, INTS7, SMC3, COPA, SYF2, WDR75, DDB1, SSU72, POLR1H, KCMF1,
POLD3, TINF2, PRPF19, TBC1D3F, MYC, COPS8, MED22, RSL1D1, ATP6AP2, H2BC11, ERCC3, HMHB1, MTREX, FARSB, SNAPC1, POLR2I, GTF2E1, CFL1, RCL1, KRTAP5-10, ESF1, AAMP, SGO1, NIP7, ABT1,
STX18, CTPS1, MED31, MED30, PPP1R10, TTK, DBF4, RBBP4, HNRNPC, ATP5F1A, TUT7, SNW1, WDHD1, MED27, NUP205, MPHOSPH10, TRAPPC1, PES1, RPL4, TUBGCP3, ETF1, CDC73, CENPN, ATP6V1G1, PRC1,
CIAO2B, VPS26A, PSMC6, COPS6, RBM14, USPL1, TRAPPC5, SDAD1, RPAIN, TMED10, PSMD4, PRPF38B, TUT1, UTP15, DDX18, BCLAF1, TARS1, SNAPC4, KANSL3, IMP3, ANAPC4, MRPS21, DDX10, AATF, CENPA,
EPRS1, UXT, UTP6, QARS1, PSMD1, TAF12, DHX16, MED28, DR1, SAE1, NSMCE3, RUVBL1, VPS37A, PPP1CB, RABGGTB, TUBB, CHAF1A, CHCHD4, TOP1, RBM17, NGDN, PFDN2, RNF113A, HAUS6, NAA20,
POLR1B, RIC1, LIG1, AARS1, SNAPC3, NOL10, NOC2L, BRIX1, MED4, CWC22, SEC61G, SNRPB, BMS1, LONP1, RFC2, HAUS2, INTS3, NSL1, TAF10, POLR3B, POLE, HNRNPM, ALG14, HTATSF1, PTPN23,
RFC3, IPO13, WDR36, POLA2, MCRS1, RPS5, URI1, EIF2B3, ARCN1, SNRNP70, ZCCHC9, NDUFA5, UQCRFS1, REV3L, WARS1, KIF18A, DDX39B, DPH3, TTC27, PRPF18, CCT7, GNL2, ABCF1, ACTR3, SAMM50,
XRN2, NOL6, TPR, DYNC1H1, PNN, CENPW, TUBA1C, CENATAC, SYMPK, RFC4, CLNS1A, SRPRA, EXOSC4, ATP5F1D, POLR1C, COPS2, TCP1, AKR1B15, DDOST, CDK7, SRP68, PMPCA, GNL3, WDR7, RPL38,
GBF1, SF3A1, POLA1, GTF2A2, UBE2H, UTP20, H2AC17, PDCD2, EFL1, DHFR2, RABGGTA, EXOSC6, UBE2W, GPX4, CPSF6, RPLP0, BRF1, CCT2, EIF2S1, RNGTT, VIRMA, TOP3A, MYBBP1A, RPL28, MIS12,
SUPT16H, VPS4B, INTS2, PCYT1A, TFRC, CCT4, SHOC2, WDR3, IMP4, ARGLU1, USP36, SLC25A3, WDR18, TBP, PELP1, TGIF2-RAB5IF, POTEM, GNG11, COX17, PPP1R7, EIF5A, RBMXL1, RGP1, RPLP2, PAK1IP1,
HSPA8, WDR82, NUP214, NOL9, FIS1, CSTF3, LCE2A, FBL, PSMG3, TNPO1, HMGCR, ATP6V1F, PMF1, TXN, H3C13, NUP62, INCENP, SF3B2, ATP6V1D, CDC6, RRP9, PPIL4, NPAT, DMAP1, SMIM19,
KPNB1, NUFIP1, DDX41, TARDBP, PABPC1, UBE2D3, BCAS2, RRP12, ADSS2, CIP2A, H2AC14, NCAPD3, CHMP7, SUPV3L1, MALL, HSP90B1, MASTL, YPEL5, TRAPPC2, SMARCB1, NOL12, ALG2, GGTLC2, YEATS4, TAF6,
NOC4L, MRPS10, INTS8, POLR3H, AKIRIN2, NFYB, BOP1, DCTN3, KRTAP9-4, VPS4A, ZC3H8, DCTN5, EXOSC2, PSMA1, TPT1, TGIF1, CCT6A, RPL6, POLE2, LSM10, FSAF1, SMAD2, LIN52, HDAC3, BCCIP,
H2BC13, SPRTN, ILF3, MMS22L, EIF5, SLC4A7, SDHC, ESS2, CDC40, SUPT6H, GTF3C1, CSNK2B, NXT1, RPS25, GEMIN8, BUD23, MBTPS2, CDK11A, MRPL34, SFPQ, RMP64, CCDC174, PSMG1, NRDE2, NELFCD,
SCFD1, INTS4, TAF8, NELFA, ALG1, DLD, NAMPT, EIF3C, HUS1, YAP1, CPSF1, HJURP, POLR1A, WDR70, TAF1, HMGN5, NCAPG2, UTP25, METTL14, UBE2C, GARS1, RUMY4, GINS3, SSX1, DDX46,
NUDC, HGS, H2BC4, RAD21, EIF6, NUP58, IPO7, ZNF335, MED17, MRPS25, MCMDC2, ACTR6, TRPM7, GYPB, TBCB, PGD, CFLAR, PPP1R2, SPCS3, FTSJ3, NUP133, TFIP11, TRIM49D1, YJU2B, POLR3E,
POLD2, RPS18, PISD, BNIP1, NOM1, EIF4G2, ELL, WTAP, INO80, TTI2, CTR9, RBBP6, COX6C, MT1E, LTV1, TIMELESS, OGDH, MCM3, TBCA, AURKA, NVL, SAP18, UBA2, KRTAP5-11, TUBG2,
KRR1, PPP1R8, GPS1, RNMT, FIP1L1, PFDN6, H3C15, H2AX, ATP5F1C, HNRNPH1, DDX59, PPIL2, EXOSC5, U2AF2, VPS16, RPS10, XRN1, TERF1, RBBP5, NUDCD3, HYPK, MBD3L3, LCE1A, LDHA, ARPC4,
SMG5, RBM19, YAE1, MZT1, NLE1, UBAP1, CT83, RBM39, ATP1A1, TBCC, RNF20, FARSA, DHX8, NAA15, EIF3J, SKA2, KRTAP5-6, EIF1AD, ATP5F1B, CLSPN, NDUFB3, POP4, XRCC5, SLC9B1, ATP5PD,
SKP2, GNAQ, RBM22, RNPS1, CACTIN, UBB, PMF1-BGLAP, MARCHF5, RAB6A, MICOS10, AP2S1, PTP4A1, FBXO11, SNRPC, U2SURP, CDK12, SLC39A10, ANAPC11, MCM4, SLF2, SNAP23, PNO1, DDX42, KLF3, DHX33,
GPN3, USP17L5, UBE2N, MBTPS1, CXCL11, NOP53, COX7B, EXOSC8, TUBGCP5, NUBP2, FCGR1BP, GRB2, PTTG1, POLR3C, AMY1B, RAD1, GOSR2, RNPC3, FAIM, TOMM22, NAA38, ZCRB1, DDX51, UMPS, IFITM3,
KRTAP9-6, GTF3C4, CRCP, DDX23, PPP1R15B, RBM25, ATP6V0B, ATRIP, NRBP1, WDR24, ARPC2, WDR73, NOL7, VDAC1, RPL35A, GTF2A1, H2BC8, SLC35B1, SPRR2D, PSMD7, SDHB, MRPL42, DCTN2, BORA, POLR1G,
ELP4, NSMCE1, INTS10, CENPI, MRPL47, NOTCH2NLA, RASA4, POTEF, SMC2, PGGT1B, ZNF207, RPF1, DSN1, SRSF11, RAC1, GAGE12H, HMGA1, ICE1, YES1, POP1, METAP1, GGPS1, ZNF407, AP1S2, HNRNPA2B1,
CDK6, DYNLL1, FNTA, PPP4C, NUP43, PSMB7, TUBB4B, ANAPC2, ZPR1, WBP11, VCX2, PHGR1, ERVW-1, ATP5PB, LCE1F, ACTR2, SSRP1, SCGB1C1, FMC1-LUC7L2, PPP1R11, CTU1, COPZ1, EXOSC7, HUWE1, H2AB1,
NOB1, SKA3, FAM204A, ANAPC15, CINP, RARS1, PRPF3, DAP3, PRAMEF6, DCP2, PRPF6, UTP4, LSM11, WDR5, PSMC1, CCT5, CYB5R4, BMI1, RBM48, GABPA, PCM1, FCF1, PRAMEF5, UAP1, LSM6,
ANGPTL3, NFYC, TBL3, GRWD1, HNRNPU, RPAP2, WBP1, RPS2, TELO2, TSLIG1, THOC7, NUDT4, ZNF429, MIX23, RRAGC, ELP5, H2AC16, TMEM258, H2BC15, GTF3C2, RAB28, LARP1B, NDUFAF1, H3-4, YTHDC1,
ZNF98, PNISR, ST3GAL6, NCAPH, DDX5, INTS15, METTL15, EGFR, DNAJA3, RBM10, PSMD8, NUP98, CCP110, AFG3L2, GTF2H2, 729574, USP8, RGPD4, ELMOD2, GATA3, MRPS33, THG1L, HIRA, ZNF790, HAUS8,
RRP1, H3C1, UBA5, NDE1, ORC1, PNPT1, ZMAT5, AHCTF1, MFN2, VIPR1, KRTAP25-1, NAA10, ZNF706, ARPC3, CDC42, CCNH, HNRNPF, KRT86, RANBP2, TMA16, EIF4G1, IARS2, PPP3R1, ZBTB35, TAF13,
EIF3M, PHF23, DNAJC17, NARS2, SLC7A6OS, RRP15, SMNDC1, NCAPD2, VHL, IK, MED7, MRPL43, TEX10, COXFA4L3, SEM1, CRKL, TLK2, FAM91A1, STX4, SLC39A7, ATP5ME, IGLON5, ARSK, HYOU1, RPP38,
NDC80, ERCC6L, NRBF2, STRAP, ARID2, ELP3, TRAPPC11, CIAPIN1, HIGD2A, MTERF3, OSBP, NFE2L2, POLQ, KNL1, EIF3CL, PDSS1, HARS1, MCM10, DIS3L2, TRNT1, SRCAP, BANP, BACC1, CCAR1, DEFB129,
TRIM48, HBS1L, MTRF1, LETM1, PPIL1, ALG11, VMP1, LSG1, GEMIN5, NHP2, INTS5, CHERP, FDPS, DEPDC1, UTP23, GGTLC1, PPP2R1A, EIF3H, ZNG1A, DDX24, CEBPZ, CYP4Z1, KDM2A, ATAD1, SLTM,
DHRSX, KRTAP4-8, FAM32A, SSX2, EEF2KMT, DPPA3, CASTOR3P, DNAJA1, BOD1L1, ABHD17B, RARS2, ACLY, AFG2A, RBMX2, MRPS14, PRPF39, NELFB, MAU2, TOMM40, GEMIN7, EIF5AL1, SPDYE1, ZNG1C, TCEAL7, VPS50,
MRPS5, GATB, TCERG1, BCS1L, AHCY, KRT83, PSMC2, ELAC2, POLR3K, UTP11, S100G, STEAP2, SUGP1, COPG1, ID1, VPS72, TGS1, ZNF830, BAP1, RBM8A, WDR12, SNX16, SCAF11, MRPS18A, NPEPPS,
TRIM37, SREK1IP1, HEPN1, URB2, TRNAU1AP, THAP12, NASP, GMPPB, QRSL1, TXNL1, GTF3A, MRPL38, SPTLC1, RBBP8, HMMR, CFAP20, YARS2, RPP14, FAF2, PAF1, KRTAP12-4, NDUFA9, LCE2D, SMG6, RBM42,
SRP72, MED19, MED9, TSEN54, PTMA, EIF4H, H2BC6, CNOT9, CRCT1, SLF1, GUK1, SLC7A2, SON, ZBTB17, ALG1L1P, PKN2, HMGN1, ZNF479, CLTC, ZNF559, PPP2R5C, WDR1, ELP2, POLRMT, REDIC1,
ANLN, DNM1L, MRPS6, SRRM1, NDUFB9, SRSF6, ASPM, UBE2NL, PGAM4, BCL2L1, UBA3, EIF4E, COPS4, OCM, CSNK2A1, RPL22, MRPL36, EIF2S2, IPCEF1, EBNA1BP2, MRPS18C, INTS13, MRTO4, IPO9, H4C11,
PFDN4, CFHR3, FAM168A, SSX5, NDUFA3, TTI1, BIRC6, CCDC82, VPS13D, MRPL50, ELP1, DEFB125, H2BC21, NDUFAF2, PIK3C3, ILK, SART1, NBN, SKA1, FDX2, PCF11, ZNF574, SNRNP40, DDX27, WDR25,
BRD8, SLC35A3, MMS19, AHCYL1, C1orf54, NDUFAB1, ATP5PF, TRRAP, HSF1, GADD45GIP1, PDCL2, FZD5, TMEM242, HBP1, H2AC18, NOPCHAP1, ZNF404, CIAO1, GPATCH1, POTEJ, CYFIP1, COX11, H3C11, SUPT5H, FBXO43,
CCDC112, CENPL, RPTOR, RAB7A, TMEM184C, MYBL2, VPS18, DMRTC1, UPK3BL1, XRCC4, GTF3C3, THRAP3, CAD, ACTG1, DENR, LCE3D, MED14, LGALS9, RMP24, DPAGT1, DPM1, RAP1B, LCE1B, SDCBP, ORC6,
TUBGCP6, NISCH, OIP5, RFWD3, NCKAP1, CRIPTO, ATF1, FAM13A, ZNF676, PPP4R2, SFSWAP, MRGBP, DNMT1, STK3, MAEA, SRSF10, SNRNP48, PRDX3, ACTR3C, NDUFS7, IMPDH2, ZNF730, TIMMDC1, HSPA5, GLOD5,
UBE2S, KRTAP5-3, COQ4, LIN9, GTF2H1, UTP14A, LUC7L2, NDUFB7, NMD3, EAPP, NFYA, HSF2BP, PPP1CA, PFAS, SPCS2, ARL5A, CHFR, XAGE3, CDCA8, EIF5B, NOL8, RNLS, LCE2B, AMD1, ENAH,
RPN1, LYPD6B, ADAM21, SIGLEC11, ENY2, DUXA, KRTAP5-1, GEMIN4, IDH3A, YWHAE, MAX, KIFBP, H2AC20, TCP11X2, MTOR, GTF3C5, HSFY1, MRPL55, OPA1, IFNK, MED29, DHX30, TTC19, NDUFAF3, MRPS16,
LRRK2, PPME1, RPL10, POLR3G, BDP1, PLA2G10, GTF2IRD2, STAG2, RNASEK, PTGES3, KANSL1, MYSM1, BIRC8, PSMB5
